# COASY

Organism: Homo sapiens
Source: CM4AI KOLF21J CRISPRi Gene Perturbation Atlas, Harmonizome

Up-regulated genes (237):
ABCD1 ABHD15 ABLIM3 ACTL10 ADAM18 ADAMDEC1 AJM1 AKR7A3 ANGPTL8 ANKRD33B ANKRD34A ANXA2R AQP7 ASIC3 ASTL ATAD2 ATN1 AVPR1B BDKRB1 BHMT2 BLNK C15orf62 C19orf67 C1QTNF9 C8orf48
CAMTA1 CATSPER2 CATSPER3 CCDC187 CCDC195 CCDC78 CCL25 CCN3 CCNA1 CD163 CD27 CD93 CDH22 CEACAM20 CEACAM8 CELA2A CFAP184 CFAP74 CIMIP7 CNR2 COX6A2 CREB3L3 CRYBA2 CSF1R CXCR6
DEFB107B DENND1A DHFR DIPK1B DLL4 DOC2B DPY30 DR1 DRC11L DYTN EEF1D EFCC1 EMX2 ENDOU FAM237B FAM90A26 FETUB FOXD1 FOXP3 FOXR1 GAB2 GASK1A GASK1B GATA3 GATA6
GBP6 GCSAM GDA GDI2 GEN1 GNA15 GOLGA8K GOLGA8M GPR4 GREM1 GSG1 HACD4 HAUS7 HBA2 HBG2 HES3 HKDC1 HLA-DQA2 HSF4 IFITM5 IGFL3 IL31RA IL4 INSRR IRAG2
ITPKA JCHAIN KLK15 KRTAP21-2 KRTAP5-5 LASP1 LOC114841035 LONRF3 LOXHD1 LPAR5 LRIT3 LSP1 MAMLD1 MC5R MCTP2 MIA MIOS MMP20 MPPED1 MRGPRX3 MS4A5 MSH4 MTREX MTUS2 MUC20
MYL7 MYNN MYO6 MYOCOS MYOM3 NANOS2 NOAZFP NOBOX NPIPA9 NR1H4 NR4A1 NTF4 NXPE1 OAZ3 OR10A3 OR13G1 OR2A12 OR4M2 OR52N4 OR5B3 OR8D4 OTOP1 P2RX6 PACS1 PADI4
PCDHB13 PDIA2 PEG10 PEX6 PGLS PHACTR3 PLA2G4D PNO1 PNOC PNRC1 PPBP PPOX PPY PRH2 PROP1 PRPF40A PRSS57 PTPRC PYCR1 RAB36 RAET1E RBBP8NL RBPJ RDX RETSAT
RLBP1 ROPN1L RTBDN RTL9 SAMM50 SCRT2 SCT SEBOX SLC4A1 SLFN11 SMCO4 SMIM10L1 SMIM45 SPATA31F1 SPATA31H1 SPINK6 SPINT4 SPMIP10 SPRED2 STEAP2 STX11 SUV39H1 SYTL4 TAS2R1 TASOR
TBC1D19 TBX3 TCIM TDRD9 TEX101 TGM7 THRSP TMEM119 TMEM147 TMEM156 TMEM176B TMEM202 TMEM235 TMEM45B TNMD TRMT44 TRPV2 UBD UBQLN3 UPB1 UROC1 UVRAG VAMP3 VPS53 WFDC1
WFDC6 ZAP70 ZAR1 ZIC4 ZMYND15 ZNF408 ZNF546 ZNF627 ZNF677 ZNF683 ZNF804B ZNF878
